Organism: Mus musculus
Source: Enrichr library RNAseq Automatic GEO Signatures Mouse
Set type: genes differentially expressed between conditions of a GEO RNA-seq study

Up-regulated or higher (250):
Abcc1, Acaca, Adam9, Adamts20, Adk, Afdn, Afg3l2, Ahcy, AI314180, Akt2, Aldh18a1, Aldh9a1, Aldoa, Amd2, Amotl1, Arhgap5, Arhgef10l, Arrdc3, Asns, Atf6, Atp5mg, Atp6v1a, Atp6v1h, AW822252, Bcat1,
Blcap, Bltp3a, Bmp7, Bri3bp, Btf3, Casp3, Ccdc18, Cct7, Cd24a, Cd82, Cdc42ep5, Cdca7l, Cdk2ap1rt, Cdk4, Cenpv, Chsy1, Cimap2, Cisd1, Cndp2, Cnnm1, Ctps1, Cyp51, Cysltr1, Dars1, Dlat,
Dlx1, Dlx5, Dmrtc2, Dnajc21, Dtx1, Edaradd, Eef1a1, Eef1b2, Eef1g, Eef2, Egln3, Eif2s2, Eif4b, Elp3, Eno1, Ergic1, Fam163b, Fau, Fdft1, Fdps, Fh1, Focad, Fzd5, Gapdh, Gars1,
Gfpt1, Glp1r, Gm10241, Gm13347, Gm14219, Gm15500, Gm5537, Gm7536, Got1, Gstp1, Gsr, Hat1, Hdgfl3, Hes1, Hk2, Hmgcs1, Hspa9, Igsf3, Il10, Inppl1, Ipo5, Itga9, Josd1, Kctd1, Klhl5,
Kpna2rt, Ldha, Lsm12, Map3k20, Mapre2, Mars1, Mboat2, Megf9, Mettl9, Mif, Mtf2, Mthfd2, Mxra7, Myzap, Nckap1, Ndufa12, Nexn, Nin, Nme2, Notch1, Notch3, Nr3c2, Nsun2, Oat, Odc1,
Ola1, Optn, Pabpc4, Pacsin2, Parp1, Pbx3, Pcca, Pcdhgc3, Pgam1, Pgk1, Phgdh, Pik3r3, Pip4p2, Pkm, Plxna1, Prag1, Prkci, Prmt7, Prtg, Psat1, Ptk2, Ptk7, Ptpn9, Ptprn2, Pus7,
Pwwp2b, Pycr1, Qsox2, Rack1, Ramp3, Rassf8, Reep1, Rora, Rpl10a, Rpl13, Rpl13a, Rpl14, Rpl15, Rpl15-ps3, Rpl17, Rpl18a, Rpl19, Rpl22, Rpl24, Rpl26, Rpl28, Rpl29, Rpl32, Rpl34, Rpl36a,
Rpl37, Rpl38, Rpl4, Rpl6, Rpl7a, Rpl9, Rplp0, Rps10, Rps14, Rps16, Rps18, Rps19, Rps2, Rps21, Rps23, Rps23-ps1, Rps25, Rps26, Rps28, Rps3, Rps5, Rps6, Rps7, Rps8, Rpsa,
Rras2, Rrbp1, Sbf2, Scaf11, Scd2, Sdc1, Sfxn1, Sh3gl3, Shmt2, Slc25a39, Slc31a1, Slc35g1, Slc39a11, Slc4a7, Slc7a5, Slfn9, Smim3, Smo, Smyd2, Snd1, Sntb2, Sod2, Sorbs1, Sord, Spats2,
Spon2, Stoml2, Suclg2, Tceal9, Thop1, Thra, Timcc, Tkt, Tln2, Tm7sf3, Tmed5, Tmem132b, Tnfrsf8, Tomm20, Tpi1, Ttc7b, Tulp3, Txnrd1, Uqcc2, Uxs1, Vdac1, Xpnpep1, Yars1, Ybx1, Zwint

Down-regulated or lower (250):
Npepl1, Tnfsf8, Spo11, Xlr4e-ps, Clec4n, Fbxl12, Btk, Mapk11, Kmt5b, Madd, Tmc6, Trav9-1, Map9, Traj11, Snx20, Oas1g, Trav12-3, Ptpn12, Tes, Cacna1e, Sidt1, Serping1, Helz2, Hook1, Als2cl,
AI467606, Adamts10, Klrd1, Prr14, Trav14-2, Dennd1c, St3gal6, Smarca5-ps, Dntt, Carmil2, Baiap3, Zbtb20, Icos, Sell, Zgpat, Traj3, Apol9b, Fam174b, Cep97, Slco2b1, Arhgef18, Snai1, Rab32, Fcgr3, Pik3cg,
Klk8, Clk3, Ifitm3, Trac, Cep95, Slc37a2, Tmsb4x, Trav7-5, Gga3, Tbc1d9, Phf1, Trbv12-1, Ptpre, Slpi, Ccl21a, Slc25a45, Mrc1, Psd3, Pea15a, Nabp1, Gm3636, Gripap1, Gimap1, P2ry13, Nfkbid,
Slamf1, Cyp4v3, Iglc2, Gm2237, Fam13b, Znrf1, Ccl22, Gvin-ps6, Clk1, Cbr2, Arhgap45, Cntln, Ints6l, Plcg2, Itga4, Rasgrp2, Gm5711, Tyrobp, Tbc1d10c, Trav19, Zfp354c, Cebpa, Noct, Tusc1, Phyh,
Cflar, Pcmtd2, Rnf167, Mpeg1, Lmbr1l, Gbp8, Trav8-2, Trim21, Gmfg, Cd79b, Grb7, Pstpip1, Pde5a, H2-T23, Rab6b, C1qa, Gm3739, Dck, Tmc8, H2-Q6, Parp3, Dmc1, Selplg, Vamp1, Rgl2,
Mdfic, Trav3-3, St8sia6, Ccl5, Ubd, Xcl1, Cfap20dc, Cytip, Csf1r, As3mt, Trav7-3, Cd5, Rgs1, Btg2, Ephx1, Trim39, Tmem150b, H2-D1, Dnai4, Zfp831, Hoxa7, Man2b1, Trav13-1, Sipa1, Serpina3g,
Lpar6, Cdk17, Trav9n-3, Inpp5k, Gabbr1, Card11, Trbv16, Ltb, Nphs2, Icam2, Anxa3, Itgax, Fbrs, Trav10, Rasal3, Retreg1, Rab3gap1, Gimap8, Bach2, Gvin2, Nr4a3, Itga5, Zcchc12, Cd83, Vamp2,
Plxnb1, Cd40lg, Ikbke, Apoe, Iglc3, Slc38a6, Smarca2, Kcnmb4, Mprip, C1qc, Trav7-6, Vopp1, Gvin4, Trbj2-1, Egr2, Traj9, Egr3, Cyp2r1, Fcrl1, Lfng, Trdv1, Abcc5, Gse1, Dynlt1c, Nbeal2,
Itpkb, Zfp846, Cd74, Nhsl1, Slc7a11, C1qb, Gm5134, Trav7-4, Tns1, Traj7, Cd300c2, Cdh24, Dhrs3, H2-K1, Nr4a1, Rps4l, Dop1b, Ankrd13d, Anxa2, Ubl5, Prrt1, Nat8l, Akt3, Csf2rb, Trav12-2,
Prickle3, Egr1, Cldn1, Irgm2, Shisa5, Trav16, Hmgn3, Trav21-dv12, Nfam1, Trav9d-3, Dgke, Git2, Szt2, Ear2, Igtp, Plbd1, Arhgef1, Taf8, Amot, Tagap, Cd19, Prkd2, Cd6, Tacc2, Rgs14

Gene set: Synergy Akt Dlx5 Wtvsdp GSE149349 1
Study: GSE149349
